# CPC012 HT29 6H-BRD-K98731749-10.0

Organism: Homo sapiens
Source: Enrichr library LINCS L1000 Chem Pert
Set type: genes differentially expressed after treatment with a drug or compound
Resource: https://clue.io/

Up-regulated or higher (21):
CBFA2T2 FZD7 CLPX ABHD4 FCAR ADH5 NAXD PLS1 DSG2 VCAN CLEC1B CACYBP ALDH9A1 FRZB SKIC2 C5 CCDC144A ARHGAP28 CASP6 BATF DNAH3

Down-regulated or lower (7):
- DTX2 (deltex E3 ubiquitin ligase 2)
- APOA1 (apolipoprotein A1)
- HUNK (hormonally up-regulated Neu-associated kinase)
- KCNJ3 (potassium inwardly rectifying channel subfamily J member 3)
- ARHGAP22 (Rho GTPase activating protein 22)
- ARHGAP19 (Rho GTPase activating protein 19)
- TEAD3 (TEA domain transcription factor 3)
